Organism: Homo sapiens
Source: Enrichr library LINCS L1000 Chem Pert
Set type: genes differentially expressed after treatment with a drug or compound
Resource: https://clue.io/

Up-regulated or higher (99):
DUSP22, IL7R, PER3, TYROBP, SCG2, MYO6, POSTN, CEP70, PBX3, FMO2, C6orf62, ALDH1A2, MXI1, COL1A1, GPR183, TAGLN2, PSMD10, PTGS1, GPR65, ENPEP, FRY, KLF9, NIBAN1, SUSD4, PRPF4,
MCL1, FOS, HDGFL3, EVI2A, OSBPL8, LAMP1, SORD, ITGAM, TRPS1, EVI2B, HMGN5, MTMR11, MPPED2, EGR1, MAP7, HTATIP2, PRKAR2B, CHI3L1, GALC, NXT2, LOC100286895, CD36, STEAP1, TMEM164, IFI16,
NR4A2, TUSC3, TPD52, CD47, ASPN, NTS, FCER1G, VIM, PLBD1, SCD5, NR1D2, CEP15, GM2A, GFPT2, EPCAM, FLRT2, SLC67A1, MSN, IL13RA2, CLEC2B, CLEC7A, SQOR, FOXF1, UBE3B, RGS1,
NNMT, UCHL1, SRD5A1, G0S2, MDFIC, PLPP1, BHLHE41, ANXA1, ENO2, GLIPR1, IFITM1, AQP9, STC1, TBC1D31, WT1, RHOV, TKTL1, PARP8, NQO2, MCUR1, ZBTB38, SOCS2, HSPB8, SLIT2

Down-regulated or lower (67):
- CKS2 (CDC28 protein kinase regulatory subunit 2)
- TPD52L1 (TPD52 like 1)
- TRIM2 (tripartite motif containing 2)
- ATP1B1 (ATPase Na+/K+ transporting subunit beta 1)
- RDX (radixin)
- TXLNA (taxilin alpha)
- IGKV1-5 (immunoglobulin kappa variable 1-5)
- APOD (apolipoprotein D)
- ARPP19 (cAMP regulated phosphoprotein 19)
- STAT1 (signal transducer and activator of transcription 1)
- DPT (dermatopontin)
- HEATR1 (HEAT repeat containing 1)
- DNAJB1 (DnaJ heat shock protein family (Hsp40) member B1)
- SLC1A1 (solute carrier family 1 member 1)
- LDLR (low density lipoprotein receptor)
- CDC20 (cell division cycle 20)
- IDI1 (isopentenyl-diphosphate delta isomerase 1)
- IGHM (immunoglobulin heavy constant mu)
- SGCE (sarcoglycan epsilon)
- PNP (purine nucleoside phosphorylase)
- NFKBIA (NFKB inhibitor alpha)
- HOPX (HOP homeobox)
- HSPA8 (heat shock protein family A (Hsp70) member 8)
- HSPH1 (heat shock protein family H (Hsp110) member 1)
- MCAM (melanoma cell adhesion molecule)
- TGFBR2 (transforming growth factor beta receptor 2)
- AGFG1 (ArfGAP with FG repeats 1)
- S100P (S100 calcium binding protein P)
- MARCKS (myristoylated alanine rich protein kinase C substrate)
- PSMG1 (proteasome assembly chaperone 1)
- TSPAN13 (tetraspanin 13)
- INPP4B (inositol polyphosphate-4-phosphatase type II B)
- GLS (glutaminase)
- EBP (EBP cholestenol delta-isomerase)
- ANXA3 (annexin A3)
- TIMM9 (translocase of inner mitochondrial membrane 9)
- UXS1 (UDP-glucuronate decarboxylase 1)
- CDKN1A (cyclin dependent kinase inhibitor 1A)
- RRM2 (ribonucleotide reductase regulatory subunit M2)
- ALDH1A1 (aldehyde dehydrogenase 1 family member A1)
- KRT14 (keratin 14)
- KRT19 (keratin 19)
- PCLAF (PCNA clamp associated factor)
- BTBD3 (BTB domain containing 3)
- EZH2 (enhancer of zeste 2 polycomb repressive complex 2 subunit)
- ID2 (inhibitor of DNA binding 2)
- CCND2 (cyclin D2)
- RASSF2 (Ras association domain family member 2)
- SPINK1 (serine peptidase inhibitor Kazal type 1)
- SH3BP4 (SH3 domain binding protein 4)
- SCAND1 (SCAN domain containing 1)
- VCAN (versican)
- KPNA2 (karyopherin subunit alpha 2)
- GPC3 (glypican 3)
- ISLR (immunoglobulin superfamily containing leucine rich repeat)
- CCNB2 (cyclin B2)
- TUBB3 (tubulin beta 3 class III)
- HMOX1 (heme oxygenase 1)
- PUDP (pseudouridine 5'-phosphatase)
- DLK1 (delta like non-canonical Notch ligand 1)
- CD24 (CD24 molecule)
- CPNE1 (copine 1)
- PCNA (proliferating cell nuclear antigen)
- TYMS (thymidylate synthetase)
- MFAP5 (microfibril associated protein 5)
- TMEM97 (transmembrane protein 97)
- CYTL1 (cytokine like 1)

Gene set: LJP007 HEPG2 24H-dinaciclib-0.12
